Organism: Homo sapiens
Source: Harmonizome dataset CM4AI KOLF21J CRISPRi Gene Perturbation Atlas
Set type: gene perturbation
Association: gene-gene perturbation associations by differential expression of gene A following perturbation of gene B
Measurement: gene expression by RNA-seq

Increased expression (222):
CRHR1, BCL9, CHRNA6, FLACC1, SMIM38, ASB11, FPR2, UTS2B, DPPA3, H2AC1, ALOXE3, ASCL1, OR52N4, METTL24, LY6K, GALNT15, MATCAP2, CCDC170, RGL3, NOTUM, ZNF556, F2, HEPACAM, ADGB, GYPB,
SSTR5, NEU4, RSPO1, DSG3, KCNJ2, UCP1, GJB1, POPDC2, HBM, ICAM2, OR14A2, SPINT4, CCN6, NR2F2, RNASE6, FAM9B, CEACAM20, FAM9C, HES2, ABCA4, IL33, LGALS4, MRE11, TRAF3IP3, CCDC83,
CXCL2, TBX10, TMEM179, BARHL1, MIA, DMBX1, TBC1D3L, FOXN4, SLPI, FCER2, FOXI2, CCR4, MROH5, HNF1A, BEST3, OPN5, PTH, LMNTD1, SBSN, CACNG2, MLN, WDR38, CPNE6, NXPH4, PDYN,
ZNF467, HES7, HORMAD1, TM4SF20, WAPL, C8orf48, CELF3, CES4A, HBG2, TAS2R3, HBG1, CFHR5, SIX3, PLEKHG7, MAP3K7CL, SLC5A9, CXorf65, CAMK2B, SLC22A24, THBD, P2RX3, KLK15, EGR2, CHIT1, ITGB3,
FMO2, RRH, EVPLL, CAMK2A, SMIM35, COX6A2, LOC124906010, FIBIN, ENTPD2, C22orf42, AGXT2, PRR20G, NT5DC1, SMIM17, SFTA2, C22orf31, TMEM255A, GJC2, GOLGA8R, LRRC24, UPK1B, SIDT1, HAGH, GJB6, ENTPD8,
PNMA6F, TAGAP, SPMIP1, LHX4, LYPD5, MSMP, KCNA1, LOC124900192, GSTT4, RERGL, F13A1, CCL27, GH1, LIMS3, SPDYE9, GHR, POTEF, GP1BA, TEKTIP1, C5AR2, ZMYND10, OR1B1, CLCA1, CBY2, LCN1,
ANXA8, PTGIR, LYZL1, CTAGE9, CLRN1, SLC51B, AQP4, KLHL6, CDC20B, NXNL1, FAN1, PRSS54, TMPRSS5, ATXN7, ZNF395, LY6G5B, ACSBG2, BUB3, DCK, RELT, SLC22A15, CA13, HEPH, TNFAIP8, GDNF,
PLCXD3, NTS, PDGFRA, PYCR3, ERICH6, GPR150, DEPP1, ZBTB48, OR13A1, ASB7, CD80, FAM81A, SYCE1L, IMMP1L, LTF, NTN5, LHX5, SCG3, MECR, ACSL1, KLF8, PLET1, CHST7, TNFRSF19, H4C3,
UBE2G1, THBS2, SLC43A2, KIAA0513, PTPN1, GORASP2, GLRB, DOCK10, TMEM132B, ATOX1, POLR2B, FOXP1, KIF13B, RWDD2B, ZNF584, MARCHF10, ZMAT3, USH1C, RAB37, PLK4, STXBP6, SCAMP1

Decreased expression (108):
BAAT DNAJB7 ADCK5 MED22 HOGA1 ADH4 BST2 C1QTNF3 ARGFX OPLAH PHF21B IRF8 IRF4 A1CF PRKCD PCDHA5 CACNA1F PROB1 SHISA5 OSGIN1 OXT MYLK SLC22A6 SERPINH1 MKI67
ANGPTL4 ALOX15B FZD1 CD70 ZPBP MEGF10-DT MRPS14 STRC CC2D1B PDE6C STING1 DEFB131B TMEM165 KCNS1 ACSL6 PRSS53 KPNA7 SVIP KLHL27 RPA4 UXS1 OXGR1 COLEC12 C4orf51 H4C11
OTOG CDH22 TUBA4A CHUK PDE4D RSPO2 MNS1 CTNNA2 PSMB6 EIF5 ITM2C ATP7B RRM2B INCENP SCD5 AKT1 POGZ AGPAT2 CAPN3 DDX39B PANO1 DNMT3B SLC16A4 EXOC3 FAM114A1
SOS2 DARS2 CNTNAP1 MASP1 MISFA RNF149 PIGW PPP1R13B MAP1LC3A EIF2B5 MAP3K5 PACC1 TMEM178A PPP1R17 TJP3 UBE2K EIF2B3 ZNF573 CA10 MED30 TCF7L2 GRINA NEK9 SLITRK5 EMID1
SNX21 RC3H1 CCND3 ROBO1 KIF23 ZNF850 SLC37A1 GPRIN3

Gene list: PITX3
paired-like homeodomain 3. This gene encodes a member of the RIEG/PITX homeobox family, which is in the bicoid class of homeodomain proteins. Members of this family act as transcription factors. This protein is involved in lens formation during eye development. Mutations of this gene have been associated with anterior segment mesenchymal dysgenesis and congenital cataracts. [provided by RefSeq, Jul 2008] (NCBI Entrez Gene Database, 5309)
